BRD-K01877528_TL_HRAS26 BRD-K01877528_VCAP_24.0_h_10.0_um
Homo sapiens, Harmonizome dataset LINCS L1000 CMAP Signatures of Differentially Expressed Genes for Small Molecules

Set type: small molecule perturbation
Association: gene-small molecule associations by differential expression of gene following small molecule perturbation
Measurement: gene expression by L1000 assay

Increased expression (100):
- 1060P11.3
- ACKR3 (atypical chemokine receptor 3)
- ACTA2 (actin alpha 2, smooth muscle)
- ADM (adrenomedullin)
- AK4 (adenylate kinase 4)
- AKR1B10 (aldo-keto reductase family 1 member B10)
- ANXA1 (annexin A1)
- APOLD1 (apolipoprotein L domain containing 1)
- ASPH (aspartate beta-hydroxylase)
- ATF3 (activating transcription factor 3)
- C1S (complement C1s)
- CA4 (carbonic anhydrase 4)
- CDH1 (cadherin 1)
- CDH11 (cadherin 11)
- CDK14 (cyclin dependent kinase 14)
- CDKN1A (cyclin dependent kinase inhibitor 1A)
- CEACAM7 (CEA cell adhesion molecule 7)
- CFD (complement factor D)
- COL1A2 (collagen type I alpha 2 chain)
- COL3A1 (collagen type III alpha 1 chain)
- COL5A2 (collagen type V alpha 2 chain)
- COL6A3 (collagen type VI alpha 3 chain)
- CRYBG1 (crystallin beta-gamma domain containing 1)
- CTSZ (cathepsin Z)
- DBI (diazepam binding inhibitor, acyl-CoA binding protein)
- DDC (dopa decarboxylase)
- DENND2D (DENN domain containing 2D)
- DNAJB1 (DnaJ heat shock protein family (Hsp40) member B1)
- DPYSL3 (dihydropyrimidinase like 3)
- EMP1 (epithelial membrane protein 1)
- EPB41L4B (erythrocyte membrane protein band 4.1 like 4B)
- FABP1 (fatty acid binding protein 1)
- FABP4 (fatty acid binding protein 4)
- FAM107A (family with sequence similarity 107 member A)
- FCGBP (Fc gamma binding protein)
- FHL1 (four and a half LIM domains 1)
- FOXG1 (forkhead box G1)
- FTH1 (ferritin heavy chain 1)
- G0S2 (G0/G1 switch 2)
- GABARAPL1 (GABA type A receptor associated protein like 1)
- GABBR2 (gamma-aminobutyric acid type B receptor subunit 2)
- GBP1 (guanylate binding protein 1)
- GGH (gamma-glutamyl hydrolase)
- GNG11 (G protein subunit gamma 11)
- GPNMB (glycoprotein nmb)
- GPRC5A (G protein-coupled receptor class C group 5 member A)
- GPX2 (glutathione peroxidase 2)
- HBB (hemoglobin subunit beta)
- HMGCS2 (3-hydroxy-3-methylglutaryl-CoA synthase 2)
- HMOX1 (heme oxygenase 1)
- IGF2BP3 (insulin like growth factor 2 mRNA binding protein 3)
- KIF14 (kinesin family member 14)
- KRT20 (keratin 20)
- LEF1 (lymphoid enhancer binding factor 1)
- LEFTY1 (left-right determination factor 1)
- LRRC15 (leucine rich repeat containing 15)
- MAFF (MAF bZIP transcription factor F)
- MME (membrane metalloendopeptidase)
- MT1M (metallothionein 1M)
- MXRA5 (matrix remodeling associated 5)
- NTRK2 (neurotrophic receptor tyrosine kinase 2)
- OLFM4 (olfactomedin 4)
- PDE4B (phosphodiesterase 4B)
- PFKFB3 (6-phosphofructo-2-kinase/fructose-2,6-biphosphatase 3)
- PIP (prolactin induced protein)
- PKP2 (plakophilin 2)
- POSTN (periostin)
- PPARG (peroxisome proliferator activated receptor gamma)
- PTGER4 (prostaglandin E receptor 4)
- PTN (pleiotrophin)
- RARRES1 (retinoic acid receptor responder 1)
- RNF128 (ring finger protein 128)
- ROBO1 (roundabout guidance receptor 1)
- S100A8 (S100 calcium binding protein A8)
- SCD (stearoyl-CoA desaturase)
- SCNN1A (sodium channel epithelial 1 subunit alpha)
- SDCBP (syndecan binding protein)
- SELENOP (selenoprotein P)
- SERPINA1 (serpin family A member 1)
- SERPINF1 (serpin family F member 1)
- SGK1 (serum/glucocorticoid regulated kinase 1)
- SLC26A3 (solute carrier family 26 member 3)
- SLC2A10 (solute carrier family 2 member 10)
- SLC7A11 (solute carrier family 7 member 11)
- SNAI2 (snail family transcriptional repressor 2)
- SPARC (secreted protein acidic and cysteine rich)
- SPARCL1 (SPARC like 1)
- STEAP1 (STEAP family member 1)
- TFAP2B (transcription factor AP-2 beta)
- TMEM176A (transmembrane protein 176A)
- TMEM176B (transmembrane protein 176B)
- TRAC (T cell receptor alpha constant)
- TSPAN8 (tetraspanin 8)
- TUBB6 (tubulin beta 6 class V)
- TXNRD1 (thioredoxin reductase 1)
- UCHL1 (ubiquitin C-terminal hydrolase L1)
- UGDH (UDP-glucose 6-dehydrogenase)
- VAMP1 (vesicle associated membrane protein 1)
- VTCN1 (V-set domain containing T cell activation inhibitor 1)
- VWF (von Willebrand factor)

Decreased expression (31):
AKR7A2, AQP3, CCNE2, CITED2, COG2, CYBA, DCTD, ESR1, FGFR3, GATA2, HOMER2, HSPA8, ICMT, KAZN, KCNN2, KIF20A, NXN, PCNA, PDLIM4, PLEKHM1, PLK1, PPP1R3C, PRDX2, SDC4, SELENOW,
SERPINE2, SFRP1, TES, TP53, TXNIP, VAMP8
